# Neratinib (maleate)_NCI-H460

Organism: Homo sapiens
Source: Harmonizome dataset Tahoe Therapeutics Tahoe 100M Perturbation Atlas
Set type: drug perturbation
Association: gene-drug perturbation associations by differential expression of gene following drug perturbation
Measurement: gene expression by RNA-seq

Neratinib (maleate) perturbation in NCI-H460 cell line (Tahoe Therapeutics)

Increased expression (100):
GRAMD1B CD55 PDE4D GAPDH IMMP2L ASPH TXNRD1 MCL1 PDE10A PSD3 PDLIM5 DYNC1H1 TRIO NAMPT SPTBN1 ADAMTS6 SCD RAD51B AUTS2 PYGL ESYT2 MAP7 FLNB SH3KBP1 MAML3
SLC2A3 TNFAIP3 ATP2B1 ITPRID2 WARS1 ZBTB38 EEF2 AGAP1 CXCL8 AHNAK IGFBP3 DGKD DOCK4 MFF FTH1 PCBP2 MAFK PRELID2 CTSL PLCB1 MYH9 TBXT LIMCH1 CD109 GBE1
OXSR1 ADARB2 DOCK5 SVIL LRRFIP1 ERRFI1 MGAT5 BNIP3 RNF19A LOC112694756 WWTR1 EZR CANX LAMC1 MSN GNPDA1 P4HA1 PHLDA1 CTIF PCED1B DISP1 CTBP2 XKR6 IQGAP1 TUSC3
GPAT3 NFX1 EXOC4 PGK1 AVL9 NCOR2 PFKP CTNNA1 EEF1A1 INHBA ANTXR1 EXOC6B PKM RABGAP1L NIPA1 EFNA5 ERC2 IL6 NCAM1 ANKRD36 SEPTIN10 MKI67 TLK1 MKLN1 GFPT2

Decreased expression (100):
- CDH13 (cadherin 13)
- TMSB10 (thymosin beta 10)
- RPS12 (ribosomal protein S12)
- PDE3A (phosphodiesterase 3A)
- RPL26 (ribosomal protein L26)
- TPT1 (tumor protein, translationally-controlled 1)
- HSPA5 (heat shock protein family A (Hsp70) member 5)
- MDM2 (MDM2 proto-oncogene)
- RPL37A (ribosomal protein L37a)
- NALF1 (NALCN channel auxiliary factor 1)
- RPL9 (ribosomal protein L9)
- RPS3 (ribosomal protein S3)
- COL5A2 (collagen type V alpha 2 chain)
- PTMA (prothymosin alpha)
- P3H2 (prolyl 3-hydroxylase 2)
- VCL (vinculin)
- DST (dystonin)
- SEMA3A (semaphorin 3A)
- NAP1L1 (nucleosome assembly protein 1 like 1)
- RPL23 (ribosomal protein L23)
- VIM (vimentin)
- SPOCK1 (SPARC (osteonectin), cwcv and kazal like domains proteoglycan 1)
- RBMS3 (RNA binding motif single stranded interacting protein 3)
- RPS27A (ribosomal protein S27a)
- CYP1B1 (cytochrome P450 family 1 subfamily B member 1)
- RPS17 (ribosomal protein S17)
- RPS8 (ribosomal protein S8)
- HSP90AB1 (heat shock protein 90 alpha family class B member 1)
- ATP1B3 (ATPase Na+/K+ transporting subunit beta 3)
- RPL31 (ribosomal protein L31)
- HSP90AA1 (heat shock protein 90 alpha family class A member 1)
- DPP10 (dipeptidyl peptidase like 10)
- KYNU (kynureninase)
- TFPI (tissue factor pathway inhibitor)
- RPS19 (ribosomal protein S19)
- RPL12 (ribosomal protein L12)
- RPL11 (ribosomal protein L11)
- RPL37 (ribosomal protein L37)
- SLC38A2 (solute carrier family 38 member 2)
- WSB1 (WD repeat and SOCS box containing 1)
- RPS21 (ribosomal protein S21)
- RPS4X (ribosomal protein S4 X-linked)
- RPS24 (ribosomal protein S24)
- PBX1 (PBX homeobox 1)
- RPL34 (ribosomal protein L34)
- RPL36 (ribosomal protein L36)
- PLEKHA5 (pleckstrin homology domain containing A5)
- NPM1 (nucleophosmin 1)
- EIF5B (eukaryotic translation initiation factor 5B)
- SCN3A (sodium voltage-gated channel alpha subunit 3)
- HNRNPH1 (heterogeneous nuclear ribonucleoprotein H1)
- RTN1 (reticulon 1)
- KIAA0825 (KIAA0825)
- HLA-B (major histocompatibility complex, class I, B)
- HNRNPC (heterogeneous nuclear ribonucleoprotein C)
- PDE1C (phosphodiesterase 1C)
- FN1 (fibronectin 1)
- FNDC3B (fibronectin type III domain containing 3B)
- SRGAP1 (SLIT-ROBO Rho GTPase activating protein 1)
- CTSC (cathepsin C)
- PUM2 (pumilio RNA binding family member 2)
- RPL5 (ribosomal protein L5)
- EXT1 (exostosin glycosyltransferase 1)
- PRRC2C (proline rich coiled-coil 2C)
- DDX5 (DEAD-box helicase 5)
- RPL18 (ribosomal protein L18)
- CRIM1 (cysteine rich transmembrane BMP regulator 1)
- RPL13A (ribosomal protein L13a)
- RPS5 (ribosomal protein S5)
- ADGRB3 (adhesion G protein-coupled receptor B3)
- TM4SF1 (transmembrane 4 L six family member 1)
- RPS27 (ribosomal protein S27)
- RPS14 (ribosomal protein S14)
- RPL35 (ribosomal protein L35)
- OASL (2'-5'-oligoadenylate synthetase like)
- TAF1D (TATA-box binding protein associated factor, RNA polymerase I subunit D)
- RASSF8 (Ras association domain family member 8)
- ZSWIM6 (zinc finger SWIM-type containing 6)
- PTEN (phosphatase and tensin homolog)
- HNRNPA2B1 (heterogeneous nuclear ribonucleoprotein A2/B1)
- ANK3 (ankyrin 3)
- GLCCI1 (glucocorticoid induced 1)
- TRA2A (transformer 2 alpha homolog)
- NRCAM (neuronal cell adhesion molecule)
- TBC1D8 (TBC1 domain family member 8)
- GARS1 (glycyl-tRNA synthetase 1)
- MON2 (MON2 regulator of endosome-to-Golgi trafficking)
- BIRC6 (baculoviral IAP repeat containing 6)
- ATRX (ATRX chromatin remodeler)
- CSGALNACT1 (chondroitin sulfate N-acetylgalactosaminyltransferase 1)
- PSME4 (proteasome activator subunit 4)
- NACA (nascent polypeptide associated complex subunit alpha)
- ATF4 (activating transcription factor 4)
- LSAMP (limbic system associated membrane protein)
- RACK1 (receptor for activated C kinase 1)
- BZW2 (basic leucine zipper and W2 domains 2)
- TENT5A (terminal nucleotidyltransferase 5A)
- MBNL1 (muscleblind like splicing regulator 1)
- WDR43 (WD repeat domain 43)
- MAML2 (mastermind like transcriptional coactivator 2)
